# CPC006 AGS 6H-dorsomorphin dihydrochloride-10.0

Organism: Homo sapiens
Source: Enrichr library LINCS L1000 Chem Pert
Set type: genes differentially expressed after treatment with a drug or compound
Resource: https://clue.io/

Up-regulated or higher (109):
AASS, ABCC5, ABCF2, ABI2, ACAA2, ADGRG1, ADH5, ANGPT2, AQP7, ARID4B, ASB4, ASRGL1, BATF, BTD, CCL25, CDC42EP4, CEP68, CEP76, CLU, COL4A3, COPS7B, COPS8, CPD, CPSF4, DDX28,
DEFB1, DNMT3A, DOCK6, DPF2, ENSA, EPS8L2, ERG, ERG28, FAM234B, FBXO9, FRZB, HDGFL3, HNRNPA3, HSPG2, HTR5A, HTT, HUNK, HUS1, IDH3A, IER3IP1, IFT122, IL13RA1, IL16, IL22RA1, IMPG1,
INF2, INO80B, INTS9, ITCH, ITGA1, ITGA10, ITGA2B, JMJD7, JUN, KCNMA1, KRT31, KRT4, L1CAM, LEPR, LGALS4, LHCGR, LMO4, LSM14A, MAP4K5, MIA2, NAP1L1, NCK1, NEU2, NOS2, NOTCH1,
NOTCH2, NR0B2, NR2E3, NRP1, OSBPL7, P2RY14, P2RY2, PAX4, PLCE1, POLR2I, PPFIBP2, PPIA, PREPL, PRPF4, PRPH, RAB11FIP2, RBCK1, RTN3, SRCAP, SYNRG, TANC2, TBC1D1, TCF21, TCP10L3, TICAM1,
ULK2, VAMP2, WASHC3, WASHC4, XBP1, ZNF329, ZNF93, ZRSR2, ZSWIM8

Down-regulated or lower (41):
- ALDOA (aldolase, fructose-bisphosphate A)
- CD7 (CD7 molecule)
- CDC27 (cell division cycle 27)
- ALDH9A1 (aldehyde dehydrogenase 9 family member A1)
- RPS6KA1 (ribosomal protein S6 kinase A1)
- DPY19L2P2 (DPY19L2 pseudogene 2)
- GTF2E2 (general transcription factor IIE subunit 2)
- SPINK2 (serine peptidase inhibitor Kazal type 2)
- GATA3 (GATA binding protein 3)
- ARID4A (AT-rich interaction domain 4A)
- DHRS12 (dehydrogenase/reductase 12)
- PCM1 (pericentriolar material 1)
- CDC6 (cell division cycle 6)
- EGR4 (early growth response 4)
- AMOT (angiomotin)
- CORO1A (coronin 1A)
- CCT8L2 (chaperonin containing TCP1 subunit 8 like 2)
- MYDGF (myeloid derived growth factor)
- DKC1 (dyskerin pseudouridine synthase 1)
- VPS28 (VPS28 subunit of ESCRT-I)
- EHMT1 (euchromatic histone lysine methyltransferase 1)
- AP3S2 (adaptor related protein complex 3 subunit sigma 2)
- CSN3 (casein kappa)
- CCZ1 (CCZ1 vacuolar protein trafficking and biogenesis associated)
- COX5A (cytochrome c oxidase subunit 5A)
- STX4 (syntaxin 4)
- KNOP1 (lysine rich nucleolar protein 1)
- CREBL2 (cAMP responsive element binding protein like 2)
- TIAM1 (TIAM Rac1 associated GEF 1)
- FMO2 (flavin containing dimethylaniline monoxygenase 2)
- DNPH1 (2'-deoxynucleoside 5'-phosphate N-hydrolase 1)
- H3C11 (H3 clustered histone 11)
- DIP2A (DIP2 acetate--CoA ligase A)
- ABHD2 (abhydrolase domain containing 2, acylglycerol lipase)
- CDK6 (cyclin dependent kinase 6)
- ATXN7L1 (ataxin 7 like 1)
- CCNB1 (cyclin B1)
- PLXNA1 (plexin A1)
- ESRRA (estrogen related receptor alpha)
- CCL5 (C-C motif chemokine ligand 5)
- CLEC1B (C-type lectin domain family 1 member B)
